Organism: Homo sapiens
Source: Harmonizome dataset NIBR DRUG-seq U2OS MoA Box Gene Expression Profiles
Set type: drug perturbation
Association: gene-drug perturbation associations by differential expression of gene following drug perturbation
Measurement: gene expression by RNA-seq

Increased expression (19):
- S100A2 (S100 calcium binding protein A2)
- RPL37A (ribosomal protein L37a)
- RPL18A (ribosomal protein L18a)
- COX8A (cytochrome c oxidase subunit 8A)
- NDUFA11 (NADH:ubiquinone oxidoreductase subunit A11)
- CAMKV (CaM kinase like vesicle associated)
- TAGLN (transgelin)
- FAU (FAU ubiquitin like and ribosomal protein S30 fusion)
- RPS15 (ribosomal protein S15)
- KRT17 (keratin 17)
- MLF2 (myeloid leukemia factor 2)
- ROMO1 (reactive oxygen species modulator 1)
- RPL28 (ribosomal protein L28)
- SNRPD2 (small nuclear ribonucleoprotein D2 polypeptide)
- MRPL52 (mitochondrial ribosomal protein L52)
- GNG5 (G protein subunit gamma 5)
- FTL (ferritin light chain)
- TIMP1 (TIMP metallopeptidase inhibitor 1)
- VPS28 (VPS28 subunit of ESCRT-I)

Decreased expression (10):
EEF1A1, TAF9, SARAF, TRIR, EIF1, DHRS2, RPL27A, RPL34, UQCRQ, CALM2

Set: BD-48-ZT65_0.01uM
Dose=0.01uM, (E)-3-(3-chlorophenyl)-N-(2-((1,1-dioxidotetrahydro-2H-thiopyran-4-yl)(methyl)amino)-2-oxoethyl)acrylamide (Novartis, 51003603)
Link: https://pubchem.ncbi.nlm.nih.gov/compound/51003603
